Top 20 Oligodendrocyte-Enriched Genes PMID26060301
Homo sapiens, Enrichr library HDSigDB Human 2021

Study: PMID:26060301
Set type: gene signatures collected for Huntington's disease research
Resource: https://www.hdinhd.org/

Genes (22):
- KLK6 (kallikrein related peptidase 6)
- MYRF (myelin regulatory factor)
- LPAR1 (lysophosphatidic acid receptor 1)
- TMEM144 (transmembrane protein 144)
- ENPP2 (ectonucleotide pyrophosphatase/phosphodiesterase 2)
- MAG (myelin associated glycoprotein)
- ABCA8 (ATP binding cassette subfamily A member 8)
- OPALIN (oligodendrocytic myelin paranodal and inner loop protein)
- FOLH1B (folate hydrolase 1B (pseudogene))
- CNDP1 (carnosine dipeptidase 1)
- FOLH1 (folate hydrolase 1)
- HHIP (hedgehog interacting protein)
- CLDN11 (claudin 11)
- CARNS1 (carnosine synthase 1)
- CAPN3 (calpain 3)
- MOBP (myelin associated oligodendrocyte basic protein)
- TF (transferrin)
- RNASE1 (ribonuclease A family member 1, pancreatic)
- GJB1 (gap junction protein beta 1)
- DBNDD2 (dysbindin domain containing 2)
- ERMN (ermin)
- UGT8 (UDP glycosyltransferase 8)
